ARAP1
Homo sapiens, Harmonizome dataset CM4AI KOLF21J CRISPRi Gene Perturbation Atlas

ArfGAP with RhoGAP domain, ankyrin repeat and PH domain 1. The protein encoded by this gene contains SAM, ARF-GAP, RHO-GAP, ankyrin repeat, RAS-associating, and pleckstrin homology (PH) domains. In vitro, this protein displays RHO-GAP and phosphatidylinositol (3,4,5) trisphosphate (PIP3)-dependent ARF-GAP activity. The encoded protein associates with the Golgi, and the ARF-GAP activity mediates changes in the Golgi and the formation of filopodia. It is thought to regulate the cell-specific trafficking of a receptor protein involved in apoptosis. Multiple transcript variants encoding different isoforms have been found for this gene. [provided by RefSeq, Sep 2008] (NCBI Entrez Gene Database, 116985)

Set type: gene perturbation
Association: gene-gene perturbation associations by differential expression of gene A following perturbation of gene B
Measurement: gene expression by RNA-seq

Increased expression (275):
PLCXD3, PAX8, PTH2, GFAP, SLC30A2, KCNMB1, TNIP3, CA1, ARSF, TRIM72, REN, BIRC3, ABCG5, AADACL3, TMEM191C, HBA2, TPBGL, ENPP6, ALOX12, ALOX15, SLC46A3, GNLY, CD19, TM4SF1, HORMAD2,
ERN2, TM4SF20, GNAT2, NLRP10, ERAP2, CAMK1G, CCDC83, RNASE1, PCDHGA11, PRSS21, GPR78, CCR10, CLEC2A, NLRP3, KIF19, IL17B, TIE1, ZNF804A, MOGAT3, KHDC3L, PLK5, SYCE3, GNG13, BRICD5, NAA11,
FAM216B, SPN, GSTT2, SLC22A9, GPAT2, TMEM88, LOC107986768, SMIM41, STING1, CAVIN2, GBP4, HPS1, CAPN3, ASB11, KRT86, SRGN, CEACAM6, SLC2A2, LPIN3, SMIM36, DNAI7, ZC3H11C, SPMAP2, IFT70B, TMT1B,
H2BC12L, OR52P1, LY6L, MEIOSIN, ODAPH, CATSPERZ, TEKTIP1, MINAR1, TMEM40, ZNF442, SASH3, FAM186A, C1QL3, BHLHA9, TFEC, NHLRC1, SCRT2, FAM178B, SLC22A25, MAG, OR7C1, CHRD, PTH, OR2D3, TSPAN1,
PCP4L1, KHDC1L, KCND1, VSIG8, TRPA1, CLEC6A, KL, NDP, SDR16C5, MS4A3, CNGA4, SLC35D3, MYF6, FAM163A, CALHM2, CALHM1, SLC6A17, ABTB1, TREH, TRIM50, LMOD2, VWA3B, ISL2, GRIN3A, ZNF596,
DGCR6, CTAGE4, KCNK4, GAGE10, CT55, PHKB, EFCAB3, TNR, SYNE3, KLHL6, KCNS1, CYP2C18, SLC35F3, RETNLB, ZNF843, MESP1, PLA2G2C, LAMB3, CCNA1, MEPE, ADAM18, ADAM12, CNGB1, TEX29, ADRA2A,
ZNF837, DMRTB1, NLRP14, HLA-G, ADGRL4, WNT16, CHST5, SCUBE1, TP63, CTSW, HIGD2B, IDI2, OCA2, CTRB1, CD27, LGALS14, ADAP2, PHOX2A, PRAM1, CASS4, CPO, KPNA7, LRRC36, GPRC5A, SERPINC1,
DNAJC22, SGIP1, POU5F2, GALNT15, SMYD1, PSORS1C1, AMDHD1, PTGDS, PATE2, FADS6, SAP25, ANXA1, CEACAM16, CHRM4, VAX2, LRRC46, LRRC74A, OR56B1, OR14A16, FNDC9, ENDOU, FGF16, LCP1, RPA4, TFAP2C,
EPS15L1, ADAMTS15, FICD, SLC4A2, HAUS8, C19orf18, AKAP12, RAB18, DIAPH1, EYS, ZNF608, TSR3, THAP10, PSENEN, SYNPO2L, KLHDC10, TSHR, POTEI, MMP9, CELF1, RALA, AMPD2, FREM1, ZDHHC5, ZFP3,
KCNAB3, RGS19, TMEM120A, CCDC60, TECPR2, AKT1S1, CACNA2D1, SLC13A4, ISOC2, NTAN1, POU2F1, EIF2AK2, ZNF169, ENO1, USP49, TCF7, WDR12, HEBP2, UBE3A, PLXNB2, FN1, MBOAT2, DNAJC9, BTBD3, ACYP1,
STAU2, AP1AR, GAR1, CTSL, B3GNT7, FEM1A, VEGFA, NAPA, TBC1D8B, FGFRL1, AKNA, MAP1S, CFDP1, SPATA2L, MYO1D, SLCO3A1, CCND1, SLC38A4, DSE, TRMU, PTCHD1, MRPL38, CLCN2, FDPS, SDCBP

Decreased expression (113):
HGF, ZNF641, FPGT, LGALS3, ZFP1, FLNC, MCF2, PROC, TBC1D32, SLC10A4, LOC105378220, RPS13, MEI1, ATXN7L2, SERPINA10, LGR4, PTK6, SCARA5, H2AC11, IKZF3, SIM1, ADGRG3, CISH, CRHR1, CNTD1,
NRIP3, PCDH12, DLEC1, GRHL1, TMOD1, ZCCHC18, NTN1, LRRC27, RIPK4, SPACDR, CDKN1A, ZNF555, CEBPG, SDAD1, TECR, CKAP4, STK11IP, GNG4, WASHC3, ATP1B1, ZCCHC14, PRPF18, LAMC3, DIMT1, RSL24D1,
TMTC3, UBXN7, VPS33B, CADPS2, ART5, ETS1, MMP15, NR3C1, PTDSS1, ARL5A, CRYGS, USP31, PHF8, TIMP4, NME9, KLHL24, RPS21, NFATC2IP, TUBB, FBXO25, SESN1, FRS2, TULP4, SNAP23, EDC4,
TYW3, CARF, RPS26, MAT2A, CALM2, TRMT2A, MRPL32, AGPAT1, NDFIP2, SLC29A4, CCDC39, GPATCH2, ADCYAP1R1, TTC38, MAEA, NEURL2, TNFRSF10C, ANKRD12, PRR15, AKR1E2, CEBPD, MRTO4, MTIF2, ZRANB3, NDUFS3,
FIBP, BRD2, IPCEF1, HBEGF, USP6, PTPRJ, CAPZA1, CHM, EBP, RPS6KA2, HBS1L, CDK15, CWF19L1
